# RAB24

Organism: Homo sapiens
Source: CM4AI KOLF21J CRISPRi Gene Perturbation Atlas, Harmonizome

Up-regulated genes (203):
ABCB11, ABHD12, ACY3, ADAM2, AJM1, AKR1E2, ALOX15, APBB1IP, ASB10, C13orf46, CACNG1, CACNG3, CALY, CCL27, CCNT1, CFAP119, CFB, CHIT1, CLEC7A, COMP, CPA5, CRYGA, CSNK2A3, CSTA, CYP26C1,
DCAF4L1, DDI1, DEFB135, DGLUCY, DLST, DMBX1, DNAH8, DRD2, ENTPD3, ERICH4, EXOC3L4, F2RL2, F7, FAM185A, FAM81B, FAM9B, FCAR, FKBP4, FLNC, FRG2C, GABRA6, GAL, GARIN1B, GARIN6, GIMAP2,
GLT6D1, GLYATL1B, GMEB2, GOLGA8T, GPR18, GPR85, GRINA, GSDMA, GSTA1, H3-7, H4C14, HES3, HES5, HHLA2, HKDC1, HMGCLL1, HMGN2, HNF4A, HOATZ, HPGDS, HSPA14, HSPA6, HSPB9, IBSP, IFI30,
IL40, KCNJ16, LY6G6C, MAN2A2, MAP3K14, MBOAT7, MCCD1, MCIDAS, MCOLN3, MEIG1, MEOX1, MOBP, MRPS24, MS4A5, MYH7B, NCKAP1L, NCR3LG1, NHERF4, NKX6-2, NLRP4, NPBWR1, NPIPB8, NPSR1, NRSN1, NSG1,
NT5DC4, NT5E, NUB1, NUTM2A, OLIG3, OR10G3, OR2AG2, OR2J3, OR2V2, OR51A7, OR52K2, OR52L1, OR6C75, OR9Q1, OSGEPL1, OSR2, OTUD6A, P2RX3, PABIR2, PAGE2B, PAX4, PEX16, PHOSPHO1, PLAGL2, PNMA6F,
PPP1R37, PRDM12, PSMC4, PTGDR2, RAB11A, RAB36, RAB44, RASSF10, RBM15B, RBM3, RBP4, REEP5, RELN, RGCC, RGSL1, RHOJ, RILPL2, ROS1, RPLP0, RPS14, RS1, RSPH10B2, S100A1, SAMD5, SCG2,
SCN2B, SCN3A, SEC14L3, SERPINB3, SERPINB7, SERPIND1, SH3BP2, SLC17A2, SLC17A8, SLC32A1, SLC36A3, SLC6A17, SLC7A3, SLC7A9, SMAD9, SMIM10L1, SMIM22, SOST, SOWAHA, SPATA4, SPDYE4, SSTR5, STARD6, STX10, SYNE3,
TAF10, TAF7L, TAS2R50, TCIM, TKTL2, TMEM205, TMEM273, TMPRSS5, TPSB2, TRPC5OS, TRPM8, TRPV4, TSPAN1, TSTD1, TTC36, TTC9B, TUBGCP3, UNC93A, UQCRFS1, USH1G, USP26, WDR31, WFDC10A, ZACN, ZBTB4,
ZC3H12A, ZNF503, ZP1
